RTI-55
Homo sapiens, Enrichr library LINCS L1000 Chem Pert Consensus Sigs

Set type: genes differentially expressed after treatment with a drug or compound
Resource: https://maayanlab.cloud/sigcom-lincs/#/Download

Up-regulated or higher (247):
PLPP1, KRT14, MRPS16, MAP7, CIDEC, GALNT7, TNFSF10, SRPX2, PROM1, VSIG4, ETV1, FHOD3, SLC24A3, ATP2A3, GNAS, S100P, KLF2, RBP4, MYB, CPA3, GBP1, TREM1, MPO, HOXB2, CLC,
CDC25B, CDV3, CCDC69, LAMB3, DPYSL3, GALNT3, GABRP, RGS16, BHLHE41, RGCC, ZCCHC24, TACSTD2, DEFB1, RRAGD, ARG1, INHBB, DAAM1, SRPX, ACACB, KIAA0753, CTSK, SKP1, VCL, GRP, PLAU,
DOCK9, CNN1, SLC1A3, ADAM28, PSCA, KRT23, RBP1, KANK1, OLR1, MARCKS, CD14, FABP4, TCN1, SMARCD2, MGLL, S100A7, PTX3, RNASE3, TRIM29, SLPI, AREG, MYH11, CEBPA, MFAP5, TNFAIP2,
CRISP3, IER2, ADGRE5, TFAP2C, DDR2, IFI6, KRT7, KANK2, FERMT2, CCL4, PLIN1, CFD, CD36, LRIG1, KLK7, PTN, PODXL, KRT17, CST6, SCUBE2, CLUH, UPK1B, ACTG2, COMP, FCGR3B,
OXTR, NUAK1, TACC1, CEBPB, RRM2, SERPINA3, FAP, CRK, CTSV, MFAP4, EGR1, MLLT3, SNX7, EGR3, EPB41L4B, ALCAM, OPHN1, ELANE, IFIT3, SERPINB5, IGF1, FST, ADIPOQ, AHNAK2, DFFA,
ANXA1, MANF, S100A12, TNFRSF10B, S100A8, EGR2, STIMATE, HEBP2, STEAP3, MARCKSL1, IL1RN, TRIO, CP, PARP8, CCN2, LTBP1, S100A2, SKAP2, SOX9, ASCL1, VTCN1, IRS1, SCGB2A2, LRRC15, PPIF,
PIP, SCGB2A1, PSMD4, PCNA, STX1A, MYLK, KCNN4, UQCRQ, TIMP2, ENPP1, RHOBTB3, SERPINB3, DIMT1, SLC43A3, CSRP1, PTGES, RPA3, CEACAM5, STK38L, AQP5, COL10A1, ACTA2, TMPRSS4, PI3, TUBB6,
TENT5A, PRG2, COL15A1, CHI3L1, LCN2, CEACAM6, GAS1, RSAD2, HBB, ADH1B, COL5A2, UCP2, SCGB1D2, S100A9, G0S2, MEIS1, ALOX5, COL3A1, VPS28, GALNT6, GPX3, CTSG, MUC5B, TUBA4A, MS4A3,
EPX, TTC9, MTA1, CX3CR1, FBLN1, CXCL10, NFKB2, BIK, SELENOP, RAB27A, SYNM, CDA, MBOAT2, CLDN10, PLAT, OAS1, C3AR1, C3, PANK2, MUC16, HP, TIMP4, COL6A1, IFIT1, C7,
DEFA4, RUNX1, GEM, VPS35, AMIGO2, NSA2, SFRP4, GREM1, ALDH3B2, GBP2, MFGE8, CILP, KRT15, ISLR, PRKX, HTRA2, BID, DBI, RNASE2, PPL, SFRP1, AZGP1

Down-regulated or lower (248):
CAPNS1, KCNJ2, AKR7A2, GCLC, SPINT2, ENO3, PLA1A, KL, GSTP1, PTPRD, EXT1, PRKCA, ACSM3, RAI14, UQCRC2, GIPC2, GK, PPFIBP2, DAPK1, ASNS, CAPRIN2, ABAT, GSTA4, CNPY3, PTPRO,
ABCA3, MYBPC1, QKI, NECTIN3, TPK1, MLF2, ABCB1, RAB40B, RAB7A, IQGAP2, VEGFA, COL21A1, TSPAN7, CD2AP, TUBGCP3, CD93, MMRN1, RNF128, SLC6A8, TENM1, OSBPL8, FLRT3, ADAMDEC1, TLR4, ARG2,
DDX3Y, SULT1A1, FRMD4B, OPN3, ATP8A1, PLXNA2, MSN, MAN1A1, SOCS1, CA4, CYP3A5, DAZAP2, FEZ1, PCK1, MAOB, MTHFD2, WASF1, SFTPB, SLC1A1, SELENOT, ASRGL1, NEFH, SCML1, ACAT2, PRKCZ,
MYL6B, SIGIRR, DHRS11, GLS, RNH1, UTP18, SLCO4C1, PGC, FBXO21, PSPH, PTPRE, GTPBP8, PENK, RETREG1, SIAH2, TFEC, CKB, GSPT2, ABI1, KRAS, PRAME, LAT2, DYNC1LI1, BCL3, PCP4,
SRSF1, CACNA2D2, PPP1R16B, FCN3, SCGB1A1, NEFM, HOXD1, ITGAE, MLF1, P3H2, ACP5, ARPP19, ANPEP, RUBCNL, PPM1A, PLD3, SERPINB6, PRP4K, KMO, FBXL14, PKM, GATA3, PLEKHA1, CXCL13, C5,
ALDH1A2, FABP1, OGDHL, SINHCAF, TNNC1, SELE, SLC7A8, SV2C, ERBB4, ACADSB, CACNA1D, MT1E, REG1B, FXYD2, AGRN, DOCK4, LAMP3, SLC26A3, SCNN1A, IL32, NELL2, PTK7, FAR2, RCBTB2, ETNK1,
CD52, COBLL1, SHC1, FHL1, GDF15, TBCB, CSF2RB, BMP6, TGFA, ZBTB20, POLR2I, FAM162A, TCAF1, KDM5D, BTBD1, SDHAF3, NEK3, AHCYL2, HLF, PCSK1N, MRPL23, LGALS2, WBP11, COL4A3, COPS7A,
NXN, ARPP21, ABCC4, ICAM1, PLA2G7, IL6ST, GNAQ, DLC1, HPN, SLC3A1, LRRC19, TNNC2, EIF1AY, KIF5C, PLEKHA5, TRAPPC6A, ALDH1A1, NID1, UNC13B, TMEM14B, CTSC, MCTP1, MS4A12, TCEAL9, EHHADH,
MYH2, CCL19, PTER, PIPOX, BEX1, EPB41L3, RRAS2, MAPK1, NEO1, UBQLN2, ENPP2, MT1F, LZTFL1, NDRG1, DNM3, SFTPA2, TNFRSF21, CLCA1, DNAJB14, SLC47A1, ID3, BLNK, ZG16, RAD21, RALGAPA1,
TFB2M, PLEKHB2, MAOA, WTAP, RPS6KA2, ANKRD10, TARBP1, BMP2, PNMA2, HMG20B, PFKM, ALDH5A1, CLCA4, SQLE, SYNE1, SFTPD, ANO3, SCAF4, TMPRSS2, FKBP1B, UGT2A3, ABCC1, RCAN2
